Organism: Homo sapiens
Source: Enrichr library Sciplex Drug Perturbation Signatures 2025
Set type: genes differentially expressed after treatment with a drug or compound
Resource: https://jaspar.elixir.no/

Up-regulated or higher (499):
ABCC1, NAF1, XPC, PRC1, RPL35, CALU, CD58, RUFY2, SLC38A2, PSMD5, HNRNPM, SKA2, HELZ, PKN2, RAB33B, AARS1, HIPK2, PSMD4, PIGL, SPTBN1, CORO7-PAM16, PTPRA, IGF2BP3, COX4I1, CSNK2A2,
ITGB5, YDJC, EXOC6, PTBP1, SOD2, PHACTR2, EGF, SATB2, TAF1D, WWOX, GMPR, CTNNA1, RHOBTB3, BMAL2, POFUT4, RAP1A, GAB2, RYBP, SNX9, TXNRD1, SCAF11, RHOC, ZFAND3, CCDC47, SORT1,
FTH1, F8, MICALL2, POTEF, TMOD3, UBE2H, BRIP1, NUCB1, MARK4, CYB5B, HIC2, CBFB, ZFR, YY1, LDHA, RBM26, USP12, DCLRE1C, KPNA2, DHX9, NAP1L1, ST6GAL1, VWA8, SMAP2, TGFB1,
PCMT1, PHF21A, METTL2B, AGO1, RO60, DOCK8, HBG1, HMGB2, IP6K1, HDLBP, TIMP1, RTF2, FBXL13, ACIN1, FOXO3, ELF2, ZYG11B, PPIB, LAMP2, FASTKD4, RPL22, TASOR2, RICTOR, CNTNAP2, CLIC1,
NFKBIB, SPAG9, VCL, NAP1L4, SLC7A1, ACTR2, INO80, ACTG1, ADH5, RPL12, KDM4B, B2M, STK40, TBC1D5, LDLR, ATP5MC3, USP53, ENO1, EIF4G1, CCT2, GALNT5, ANAPC16, RPS3, SPATS2, SEPHS2,
ACSL3, GPATCH2L, ASCC2, IARS1, HS3ST3A1, SUPT3H, ASCC3, PRKAR2A, SET, ABCF1, SLC39A8, MARCHF7, NUCKS1, TRIM37, APOC1, RAB2A, ADD1, BCL2L13, WARS1, ZC3HAV1, UBE3C, ATP6V0B, ADGRB3, CDT1, NFAT5,
CSTPP1, EML2, TRA2A, MRPL13, NDUFS8, RPLP0, RNF13, ORAI2, NCK1, ATL3, SEPTIN6, IWS1, POLK, UBE2K, MGAT5, MED23, TMBIM6, SMURF2, FBXO11, TBCK, DNAJC8, ALKBH5, CAP1, RANBP2, RABGAP1L,
RNF217, YWHAB, UBA6, ZFP36L1, AFDN, EP300, WASF2, HNRNPA1, ERC1, PHTF2, DDOST, SSH2, PRKCA, RPS8, ENSA, MYSM1, RPL19, RCC2, TCF3, RACGAP1, SSR3, QARS1, ERBIN, CAMKMT, CLCN3,
PDLIM5, WDR44, DDX56, FTL, SERINC1, PTK2, ZNHIT1, SND1, PTP4A2, PAN3, STAT5B, MIB1, MYH9, TAF8, NBAS, DNPEP, NR2F2, PIK3CA, IQSEC2, SAMD8, PICALM, CNOT7, CHD7, OSBPL8, RANGAP1,
SSR2, KHDRBS1, GNGT1, RPS21, UBL4A, AHCYL1, MKRN1, P4HB, EIF2S2, NFATC3, RPLP1, GOSR1, STAT3, PEAK1, FBXO42, PFKFB4, YES1, UBE2L3, PPIG, XIAP, MBNL1, FAM13A, TUBGCP4, AVL9, ITGA5,
TOP1, BCAT1, RPLP2, IL10RB, TMEM217, CALR, CORO1B, TET1, RSL1D1, YWHAE, NPM1, MBNL2, LASP1, ERO1A, MAP4K3, CUL1, GPCPD1, KDM2B, DHX36, MTDH, BACH2, APBA2, ECE1, SLCO2B1, TRIT1,
KHSRP, TUBB, TBL1X, FBXO34, TP53BP1, STK24, SMIM7, MLXIP, CMIP, YARS1, TNKS, SEC31A, UBE4B, EPC2, ZNF638, ATP1A4, TRIM24, SLC7A6, QKI, RPL27A, EEF2, ELAPOR2, HSP90AA1, ARID1A, ATRX,
SORBS1, DCAF6, MICAL2, ARPC2, MLLT6, RPL18, GNPDA1, RCOR1, NUB1, HMGA1, KTN1, RPL23A, AHI1, HSF1, KIF4A, CENPE, THRAP3, HNRNPH1, MED15, ANKLE2, KIF2C, CAPN2, GAPDH, KDM6A, JARID2,
GOLGA4, POLD2, KMT2E, DDIT3, PDPK1, KDM2A, ZNF655, CENPB, STK38, SNRPB, GDE1, FOXN2, KDM5B, VIM, TOP2A, SSR1, MTPN, LPIN1, SFTPA2, RPL8, STXBP5, ANK3, SMG6, TACC1, SETD5,
PABPC1, WSB1, DECR1, DOT1L, MEIOB, AFF1, CHD8, TNFRSF1B, PPP1R12A, RNASE1, TENM1, UBAC2, HPRT1, BAZ1B, ANKS1A, DENND5B, RERE, FLOT1, MAN2A1, PSMF1, HNRNPU, MAP4, MBOAT7, GPAA1, SAMD4A,
CTDSPL2, PDIA3, GRIN2D, BSG, GALNT15, SLC2A3, PDSS2, CFH, ECPAS, CTSH, OSBPL9, NGLY1, HERC2, KCTD20, GTSF1, PRDX5, SH3BGRL3, EIF4E, SSX2IP, EVI5, INTS12, SRSF3, SLC7A11, KPNA6, PPIL2,
GPATCH8, SON, HM13, TMEM165, FLNC, SUB1, CHD1, SMARCC1, GALK2, ATP2B1, IGF2BP1, WDR12, UBE2Q2, BNIP3L, GATAD2B, MIPOL1, MEF2C, ATG7, SBF2, FUS, ANKRD11, FNBP4, ANO6, U2SURP, VCP,
RPL15, BTAF1, BRD4, TMCO1, ZNF770, EEA1, SMARCA5, TJP1, COG5, UBR5, ARL8B, VKORC1L1, SRGN, RPS6KC1, CAMTA1, NUMB, PGPEP1, RPS6KA3, NIPBL, APLP2, TRIM28, ARL5A, MYO9A, POLR2E, PRAME,
COPA, MRTFA, ARHGAP6, GBE1, ZNF609, CCNY, COPB2, USP9X, ADORA2B, CLINT1, CIZ1, OFD1, STX6, PIP4K2A, RBMX, EXOC6B, CNOT2, CUTA, USP25, CCT3, SURF4, MKNK2, HSPA5, LOC112694756, PTPRC,
MUSK, SF3B1, UBE2B, KNL1, GSE1, SREBF2, RBPJ, RPS24, ATP6V0A1, RPS12, RREB1, EEF1B2, AAK1, PARP1, SYAP1, TLN1, KIAA1958, ERC2, PCSK6, EIF4B, KIF5B, MED27, PPIP5K2, GDNF

Down-regulated or lower (499):
AP1G1 DLGAP3 AAGAB PLCL1 SDCCAG8 NCBP1 IGF1R SRSF10 RUNX1 DDX50 NDUFAF6 PRKN SERINC5 XRCC4 PCDH9 NCKAP1 FLNB BCAS3 HERC1 HEATR1 EVL RABEP2 RPS16 CNOT1 BAIAP2L1
CHD9 CENPK DNA2 SLC35D4 PARP4 RFWD3 ZC3HC1 MMS22L CARD8 CTCF ANKRD17 ADPGK USP32 ZNF175 PDS5B SEMA3C PMEPA1 DYNC2I1 SPTLC2 ADAMTS3 CNKSR3 DRC8 PTPN1 ARMC8 LONP1
GABRG3 DYNC1LI1 DYRK1A PARPBP GTF2IRD1 CYRIB RFX7 SENP7 RNF8 CENPP KMT5B GFOD1 TBCA CLTA RHAG FUT8 PREPL USP34 SAMSN1 RSRC1 WDHD1 ARHGAP11B ATP2A2 DARS1 SRPK1
TRAPPC11 KLHDC10 FLNA LRBA BAZ1A SPRED2 COASY TRAP1 AGAP1 PPP2R5C RASSF3 MINDY2 ANO10 CDC42SE2 ZNHIT6 LMBRD2 ZNF346 IQGAP2 TFCP2 MVD UBE2Z KIAA0319L SHOC2 AKAP9 TRIM5
RSBN1L LARP4B VPS13C ZFPM2 ASF1B VPS45 UBAP1 XRCC5 LIN9 PKIB CLNS1A ICA1 SLC25A42 RNASE3 CSE1L ABHD2 RILPL1 CLASP1 SLC9A1 TMEM131L RNF24 PDCD6IP ZNF207 MAML3 RAB1A
DCTN4 GLYR1 RAD51B E2F3 TESK2 ZBTB35 GDPD1 TFR2 INVS RNF169 EIF3J HSPG2 DPY19L4 BRCA1 PACS1 POFUT3 CHCHD3 RAI1 DBT CLASP2 PRMT9 REV3L AOPEP ZCCHC7 ABI1
SNX14 PPP2R5E FDPS HBE1 THADA ACSL4 PRKCB SLC25A43 FAR1 TOMM20 SLC39A3 FER TTC7A ABHD3 OGA ABCC4 ITGB3BP ST8SIA6 LARP1 RTTN ARHGEF6 KPNA4 NBPF12 BIRC6 ACYP2
MRPS25 ENOSF1 CCNI XPO6 BCOR BMP2K KLHL22 NRDC ICE2 COMMD1 DNM1 NCOA1 VPS26C PPP1R9B SLF1 PIGN AGO2 GSTCD YY1AP1 UBR3 COPG2 SEMA3A RBBP4 PUS7 SLC25A13
RNF168 VMP1 CCDC93 SLC25A12 ARB2A AHNAK MAP3K14 PHKB SERGEF DYNC1H1 NAA11 TTF2 CDC14A ATXN2 CLTC AIG1 MACF1 MSH3 CENPF CPEB1 INTS6 ARL6IP6 ZMYND8 SLC25A17 MAP2K2
LIN28B FBXW7 SEC11A FASTKD1 NRF1 HIBADH ITGA2B CHD4 FAM178B BCL2L1 SLC2A13 DMD UVRAG LYN PDE3B FANCI SEMA4B ITCH DDX17 SLC25A16 AHDC1 HIVEP1 POLR3E FBH1 AATF
CDC73 GPC5 RPRD1A ZNF611 PRMT7 TULP4 NEK1 TMEM245 HSPA9 KRT8 NCAM2 HMG20A SRRM2 DIP2B ITFG1 MYO19 MTREX SMCHD1 ZBTB20 CDKAL1 SLC1A5 CORO2A RPL29 ABL1 HACD3
PTBP2 LYAR ARHGEF12 ISG20L2 WDR27 BCKDHB NFYC RNF40 FRS2 EZH2 MYB CCDC57 PRMT3 SFXN5 MACC1 GTPBP10 NCOA2 TAC4 UBR2 UFL1 ERN1 ACSM3 NT5C2 SCMH1 TFDP2
RPRD2 CEP170 ASAP1 DOK7 KAZN LDAH DROSHA MITF STT3A ITPRIP ARL15 NR6A1 NFX1 DAPK1 FOXP1 ZFYVE28 ZNF367 OTUD7B URB1 ITGB1 FHIT ANKRD27 NUFIP2 ACOD1 TRAPPC9
VPS13D NUMA1 GOT2 SCFD1 TBL1XR1 SRSF4 ELP4 HMGCL PEX14 POLA2 ATF7IP2 LARGE1 CDC16 ACAP2 KHDC1 ELOVL5 GART TPR TMEM168 SNX29 ZDHHC14 IMMT CARD11 TYW1B ZNF106
PDIA4 SIPA1L3 VRK1 MEIS2 SLC25A21 MYO3B SIL1 ACACA RIPOR3 H2AC6 WBP1L HECTD4 GLMN ERI1 SAE1 FAF1 SLC39A11 SPIDR TRPM3 FAM133B NAV1 SUMF1 RTN3 ANTXR2 UQCC1
TRPC4AP BCR NUP160 CDC45 NCOR2 MAP3K5 WDR70 AK2 CMTR1 SMYD3 ABO EZH1 MTCL2 GCN1 CAPRIN1 MYO1D TRMT2B CAPZA2 UNC13D ZKSCAN1 USP15 RPS6KA5 NSMCE2 ZNF652 FAM222B
ZYG11A DNAJC10 KCNH2 R3HDM1 CDR2 SEC24B USP37 NUP214 SLC20A2 ETV6 TAPBP PTPN7 NPR2 GDA WRN TSLIG1 EIF2AK3 FAM168B ELOF1 TMEM87A SMARCA4 NOP58 DNAH14 IQCB1 EHBP1
TAOK1 RTF1 GMPS EPC1 TPM3 ANKFY1 JMJD1C RRP15 PDE7A HIVEP3 CREBBP KIF20B ZNF3 UBA2 TAF1 EIF2B3 ESYT2 UBAP2 PRKDC NUP205 TNPO3 KIF14 SLC35F2 TMEM135 QPCTL
RBM15 ERI3 NUP210 PTGES3 SNX8 OGDH RNF115 CERS6 TMEM116 CMTM4 PSMD14 ESYT1 AK1 ACADM PKP4 SMG1 CTBP2 NSD2 SLC37A3 FBXW11 TANGO6 MDN1 FUBP1 PPM1D LETMD1
SIK3 TFDP1 LRP5 PPARGC1B CADM2 CCDC14 KMT2A CNNM2 ZNF789 KIF18B ZNF804A CEP350 PHIP PRKCSH PPA1 MARCHF3 FAM117A ACBD6 IMMP2L AFMID SCARB1 AP3B1 NFIA NALF1

Gene set: K562 AG-490 1ΜM 24H
